# CPC006 VCAP 6H-akt inhibitor iv-10.0

Organism: Homo sapiens
Source: Enrichr library LINCS L1000 Chem Pert
Set type: genes differentially expressed after treatment with a drug or compound
Resource: https://clue.io/

Up-regulated or higher (88):
- AASS (aminoadipate-semialdehyde synthase)
- ADAMTS7 (ADAM metallopeptidase with thrombospondin type 1 motif 7)
- ADH5 (alcohol dehydrogenase 5 (class III), chi polypeptide)
- AK2 (adenylate kinase 2)
- APOE (apolipoprotein E)
- ARID5B (AT-rich interaction domain 5B)
- AURKA (aurora kinase A)
- AVP (arginine vasopressin)
- BATF (basic leucine zipper ATF-like transcription factor)
- BSPRY (B-box and SPRY domain containing)
- C11orf71 (chromosome 11 open reading frame 71)
- CA4 (carbonic anhydrase 4)
- CACNG4 (calcium voltage-gated channel auxiliary subunit gamma 4)
- CACNG5 (calcium voltage-gated channel auxiliary subunit gamma 5)
- CALU (calumenin)
- CBLL1 (Cbl proto-oncogene like 1)
- CCDC30 (coiled-coil domain containing 30)
- CCDC59 (coiled-coil domain containing 59)
- CCL25 (C-C motif chemokine ligand 25)
- CD44 (CD44 molecule (IN blood group))
- CEP104 (centrosomal protein 104)
- CHKB (choline kinase beta)
- CNTN1 (contactin 1)
- COCH (cochlin)
- COIL (coilin)
- COL10A1 (collagen type X alpha 1 chain)
- COL11A2 (collagen type XI alpha 2 chain)
- COPZ2 (coat protein complex I subunit zeta 2)
- CPNE6 (copine 6)
- CPOX (coproporphyrinogen oxidase)
- CYTH1 (cytohesin 1)
- DDX19A (DEAD-box helicase 19A)
- DGCR11 (DiGeorge syndrome critical region gene 11)
- DHRS7 (dehydrogenase/reductase 7)
- DICER1 (dicer 1, ribonuclease III)
- DLEC1 (DLEC1 cilia and flagella associated protein)
- DNAH17 (dynein axonemal heavy chain 17)
- DUSP5 (dual specificity phosphatase 5)
- EIF1B (eukaryotic translation initiation factor 1B)
- ESR1 (estrogen receptor 1)
- F11R (F11 receptor)
- FAM184A (family with sequence similarity 184 member A)
- FN1 (fibronectin 1)
- FOXC2 (forkhead box C2)
- G6PC2 (glucose-6-phosphatase catalytic subunit 2)
- GARRE1 (granule associated Rac and RHOG effector 1)
- H2BC4 (H2B clustered histone 4)
- HDAC6 (histone deacetylase 6)
- HNF4A (hepatocyte nuclear factor 4 alpha)
- HNF4G (hepatocyte nuclear factor 4 gamma)
- HOMER2 (homer scaffold protein 2)
- HSP90B1 (heat shock protein 90 beta family member 1)
- HSPH1 (heat shock protein family H (Hsp110) member 1)
- IER3IP1 (immediate early response 3 interacting protein 1)
- IGHM (immunoglobulin heavy constant mu)
- IL16 (interleukin 16)
- ITGB5 (integrin subunit beta 5)
- JAK2 (Janus kinase 2)
- JPT2 (Jupiter microtubule associated homolog 2)
- KCNA2 (potassium voltage-gated channel subfamily A member 2)
- KDM4A (lysine demethylase 4A)
- KLHL21 (kelch like family member 21)
- LAP3 (leucine aminopeptidase 3)
- MELK (maternal embryonic leucine zipper kinase)
- MNAT1 (MNAT1 component of CDK activating kinase)
- NOTCH1 (notch receptor 1)
- NPHP4 (nephrocystin 4)
- NREP (neuronal regeneration related protein)
- NUDT7 (nudix hydrolase 7)
- PHGDH (phosphoglycerate dehydrogenase)
- PIP4K2A (phosphatidylinositol-5-phosphate 4-kinase type 2 alpha)
- POLG2 (DNA polymerase gamma 2, accessory subunit)
- POU3F2 (POU class 3 homeobox 2)
- PPCDC (phosphopantothenoylcysteine decarboxylase)
- PPFIBP2 (PPFIB scaffold protein 2)
- PRB1 (proline rich protein BstNI subfamily 1)
- PRCP (prolylcarboxypeptidase)
- PRDX6 (peroxiredoxin 6)
- PTPN21 (protein tyrosine phosphatase non-receptor type 21)
- PYY (peptide YY)
- RAB3GAP1 (RAB3 GTPase activating protein catalytic subunit 1)
- RAD50 (RAD50 double strand break repair protein)
- RBFOX1 (RNA binding fox-1 homolog 1)
- SLC27A3 (solute carrier family 27 member 3)
- SPAG7 (sperm associated antigen 7)
- TMEM97 (transmembrane protein 97)
- XBP1 (X-box binding protein 1)
- ZNF586 (zinc finger protein 586)

Down-regulated or lower (29):
- EIF2B3 (eukaryotic translation initiation factor 2B subunit gamma)
- CABP2 (calcium binding protein 2)
- CD8B (CD8 subunit beta)
- ITFG1 (integrin alpha FG-GAP repeat containing 1)
- TGM1 (transglutaminase 1)
- LYRM1 (LYR motif containing 1)
- SKP1 (S-phase kinase associated protein 1)
- ERCC6L (ERCC excision repair 6 like DNA helicase)
- CDC42BPA (CDC42 binding protein kinase alpha)
- DDX27 (DEAD-box helicase 27)
- ACAA1 (acetyl-CoA acyltransferase 1)
- GPRASP3 (G protein-coupled receptor associated sorting protein family member 3)
- CD4 (CD4 molecule)
- DRD2 (dopamine receptor D2)
- EED (embryonic ectoderm development)
- CPM (carboxypeptidase M)
- HCK (HCK proto-oncogene, Src family tyrosine kinase)
- DDB2 (damage specific DNA binding protein 2)
- ANO10 (anoctamin 10)
- SERPINA6 (serpin family A member 6)
- VCP (valosin containing protein)
- REEP5 (receptor accessory protein 5)
- BMP1 (bone morphogenetic protein 1)
- BID (BH3 interacting domain death agonist)
- IFT122 (intraflagellar transport 122)
- SMNDC1 (survival motor neuron domain containing 1)
- NPLOC4 (NPL4 homolog, ubiquitin recognition factor)
- SLCO5A1 (solute carrier organic anion transporter family member 5A1)
- RNMT (RNA guanine-7 methyltransferase)
